Organism: Homo sapiens
Source: Harmonizome dataset Sci-Plex Drug Perturbation Signatures
Set type: drug perturbation
Association: gene-drug perturbation associations by differential expression of gene following drug perturbation
Measurement: gene expression by RNA-seq

Increased expression (500):
SMYD3, ARL15, FAM13A, SEC31A, FNDC3B, RERE, TRPS1, GNGT1, SORBS1, CUX1, ANO10, PARD3B, ARID3A, KANSL1, IGF2BP3, SORCS1, SLC7A11, NEBL, CEP350, ADGRB3, ESYT2, KIF2A, BCR, GTF2IRD1, CDC73,
VPS72, SRRM1, ITFG1, ASPM, MAPK8IP3, SCN9A, CDK19, NUCKS1, GDNF, RBM33, THOC2, RSF1, LTBP1, STRBP, MBOAT2, NFATC2, LRBA, ZNF652, PRKCB, ENSA, P4HA1, HPCAL1, MAP4K3, NCOA1, ZDHHC14,
BACH2, WWOX, NFAT5, CWC27, COPB1, GNAQ, ASXL2, POU2F1, HYCC1, SIL1, KMT2C, RAB11FIP1, SEPTIN6, DMD, PRP4K, NIPBL, ANK3, LIMS1, SORT1, CPEB4, PTGES3, TYW1B, ITGA5, NT5C3A, TTC3,
NEK7, SENP6, MBTD1, NCAM2, RAPGEF2, DYNC2I1, ORAI2, PHF21A, MPHOSPH9, NEK1, MYO1D, SUGP2, CLCN3, COG5, ANKS1A, STEAP1B, BCL2L13, TLK1, LDHA, EZR, ARID1A, UBE4B, TFRC, VOPP1, RAB6A,
RBMX, SCFD2, MYH10, RREB1, ANK1, ROBO2, CAPZA1, LSM14A, CENPF, TRIM56, UBAP1, PKM, RNF217, RBM15, PRKRIP1, SESN1, ZFAND3, TPT1, MACF1, WNK1, GATAD2A, GABRG3, BAZ1B, ADAM10, EIF3E,
USP34, SLC25A43, GPCPD1, TUSC3, ZNF326, TBC1D23, SNX25, ENO1, TBL1X, IGF2R, PRKDC, ELAPOR2, CREB3L2, RPL15, FNBP1, SIPA1L1, VKORC1L1, PIK3CA, TNRC6A, BAZ2B, SMARCC2, ACTG1, KEL, AFF4, NPL,
DLG1, MAP3K20, MAPK1, TNRC18, XIAP, RORA, FGF13, AFDN, MAU2, SIK3, RSRP1, HS2ST1, TRAF3, NFIA, U2SURP, STK4, ACVR1, KDM4C, KMT2A, SPC25, SEC24C, VEZT, DAND5, DPH6, TCF12,
PTP4A2, DOCK8, CDK17, VPS13B, RNF111, BCL6, MIA3, RAP1B, CKAP5, IL40, SRBD1, TEAD1, NPLOC4, ABHD18, TXNRD1, MTDH, RALA, PGK1, ARIH2, ATP5PB, TMEM156, PRELID2, NRXN3, MAP1B, MAST4,
BOD1L1, ZRANB3, TRPC4AP, GPBP1L1, CTCFL, MACC1, TRPM7, DCLRE1C, PTBP3, PDE8A, MSI2, PTK2, PFN1, KLHL22, CREB5, PUM3, SNX8, CHD9, PPP1R13L, ZFAND6, GOLGA8B, MAPK8, MYEOV, AGPAT3, ANXA7,
RNPC3, UBE2E3, PRR16, NIBAN1, LUC7L, SMIM44, THAP4, BRD8, SNX9, STK38, DGKH, CPOX, STK24, PRIM2, AFF1, NUP210, CR1L, PCF11, FAM193B, BCLAF1, VEGFA, SPG7, PTRH2, NR6A1, USP15,
OLA1, DST, MARCHF6, TRMT1L, SQSTM1, RABL6, G3BP1, ATP11B, PPM1B, TTF1, INO80D, TSC22D1, SRRM2, RAB8B, ATP1A4, WDR44, SYNJ1, BRWD1, LIN9, HYCC2, PPM1E, LRRC8B, PCED1B, VPS13C, NUB1,
H2AC6, USP47, RAP1A, WDR70, NVL, MYO18B, UBAC2, UBR1, CREB1, GALNT5, PRKACB, ARG2, POTEF, SHTN1, ANAPC16, DSCAM, KRIT1, RFX3, ERMP1, SMC6, LGR4, LRRC61, SKI, FBXO42, TMEM230,
CLIP1, DNAJC1, INTS7, STX6, FNDC3A, ZNF407, SBNO1, BLVRB, TACC1, UPF2, ADNP, NCOA2, NBAS, MGST3, SNX29, N4BP2, TTF2, YEATS2, BAIAP2L1, NSD2, HMGN1, CLOCK, MAPK9, RSRC1, NEIL3,
PPP2R5B, IGSF1, ANKMY2, PIK3C2A, TP53BP2, GATAD2B, RAB10, AKR1A1, ZFPM1, PRPF3, LATS1, SH3BGRL3, TMEM131, CLASP1, RPL32, TCP1, NIPSNAP2, NCAPG, NSUN4, CCNT2, ILKAP, ZMYM2, PTGER3, GNB1, DMWD,
TALDO1, LSR, LNPK, RARS2, TTK, LRSAM1, COQ4, SOS2, TMEM164, SLC44A5, FAM222B, USP3, DDX42, TRIB3, SYNRG, C9orf78, DNASE2, BTBD2, AQR, MKLN1, CNOT7, UNK, SERTAD2, PTPRR, EHBP1,
VWDE, CTDSP2, ARPC1B, SLC27A2, GORASP2, TMCO1, FKBP14, POLG2, MAVS, MED28, DNAJC6, DOP1A, MORC3, CHD6, NCALD, KIF18A, CYTH1, NFE2L2, NUP58, ARID4B, ANKRD26, SDCCAG8, FYCO1, TMOD1, PCYOX1,
PGAP2, PRRC2B, NRAS, NMT2, PI4KA, SEC62, DMTF1, ATP6V1H, ST13, ARID1B, DIPK1A, IVNS1ABP, CD109, TOP2A, TMEM219, MED23, UHMK1, HNRNPC, CCDC91, CD47, PPP3CC, PRR11, HDAC1, ZGRF1, TMEM50B,
SYNCRIP, ABCB1, DBF4, PANK3, SIRT7, UBR5, MED15, DDHD1, PPP1R12C, CHEK1, WIPI2, ATP6V0E1, CLCN7, HDLBP, SEMA3A, BIRC6, ERC2, ARIH1, SPPL3, CEP104, MICALL2, TLK2, CNOT10, NAMPT, HBA2,
METTL5, CCDC186, NDC1, GMEB1, COP1, CASK, EIF2AK3, ZNF37A, ANKRD36C, CENPC, YY1AP1, FRMD8, ATP2A3, SNAPC1, MFN2, KIF21A, CSNK1G3, UBE2H, SS18, ARL8B, RNF138, TRIP12, TBC1D8, PRKCI, GNA13,
PSMC6, TOM1L2, MPV17, POU6F2, PPM1F, SECISBP2, GNAI3, PICALM, ZNF207, STAT6, SESN3, GNAS, DENND1B, IRF2BP2, SFXN5, TULP4, SLC25A15, SMPD4, ZFAT, WDR20, INPPL1, DCAF6, PRPF38B, NDUFV1, DENND4C

Decreased expression (500):
GAPDH, RABGAP1L, ZEB2, MAN1A1, STXBP5, PKN2, ALDH1A2, ZMYND8, SLC38A1, TIMP1, NFATC3, LRPPRC, HSPA5, EIF2B3, EIF4G3, CHST11, FLNA, AIG1, LDLR, DIAPH1, ANTXR2, RTN3, MUSK, CNKSR3, ACTN4,
BRCA1, NRDC, RHAG, CHD4, GPC5, SETX, ST3GAL2, PDS5A, MAP4, TAF15, C6orf89, CALR, ATXN7L1, EVL, CRADD, ADAM17, DNAJC5, WAC, WDR26, PDSS2, ADAMTS3, TMOD3, MED13L, ABL1, ACBD6,
CLIC4, TPM3, PRPF40A, PRKCSH, JARID2, CORO2A, MECP2, PPIB, PABPC1, TRAPPC10, GRAP2, CLASP2, PHF14, HOMER1, GCLM, RPS5, NAA25, CMSS1, HSP90AA1, PFKFB3, PMEPA1, ARHGAP11B, POLR1B, ENOSF1, CTNNA1,
RPS2, NUP205, COASY, TMEM245, DDX56, UBAP2, SETD5, NUP214, RPS3, TCF25, TNPO3, UBR4, UBE2L3, ABHD2, ANP32B, HSP90B1, RC3H1, WWC2, PDCD11, CEP192, OSBP, TENM1, CHML, SMC1A, RAB7A,
PTPRA, ECPAS, STAT5A, RPL28, PIK3CB, MVD, ATG7, SLC39A11, SMC3, RELN, PPIP5K2, RANBP10, SLC3A2, RPL30, CPED1, RPL29, NSD1, ADARB1, MMS22L, LMTK2, ZCCHC7, NUP153, CCDC47, AGO1, URB1,
PPIG, SRSF4, EEF2, CAPRIN1, FBXW7, CFAP161, NOC2L, PPP2R5E, CRKL, NFYC, HSF1, PSMA1, VPS54, HNRNPD, FAF1, RC3H2, MLXIP, TBL1XR1, CDK6, FASN, NAP1L1, REEP3, PCDH9, PSMD5, KRT8,
ATRX, MDN1, MCM7, COMT, HP1BP3, EPS15, PCSK6, TAX1BP1, ITPRIP, ODR4, GGNBP2, DGCR2, FBXO28, TPR, CCAR1, DHX15, FUCA2, SLC20A2, CTBP2, GALK2, SPIRE1, LSG1, ANKLE2, RBL1, XPO7,
MKI67, ENPP3, HSP90AB1, SLC1A5, RPL27A, NOLC1, COMMD10, PPHLN1, TERF2, HBG2, CRTC3, YES1, EIF4G1, FOXJ3, CPPED1, IMMT, RPS23, CLIC1, TYW1, PCM1, CALN1, RPS16, CASP8AP2, REDIC1, HSPA8,
ERI3, RPL38, EIF4G2, ESYT1, PTBP2, YWHAE, PA2G4, XKR3, LEPROT, USP32, HNRNPF, TUFM, MAST2, KHDRBS1, MLEC, CDC27, MTMR14, RAD23B, ASH1L, TFCP2, TET3, HBS1L, CCDC57, CHCHD3, BRIP1,
ELOVL6, VARS1, RPL12, WARS1, DNAJC9, DLGAP3, EPC1, PSPC1, ERCC6L2, BCAT1, SCAND3, PAICS, AGAP1, WWP2, CAPN2, HSPA9, RALGDS, ECI1, ADGRE2, DYNC1H1, PCNX4, ST8SIA6, EMP3, GFPT1, EIF2S2,
UBA2, EXOC4, CMTM4, SLC27A4, MICAL3, OGA, TAPBP, BST2, QSOX1, PHGDH, PROC, DNAJC11, HMGB1, ASAP1, TRAK1, BSG, ECSIT, TOP2B, SIPA1L3, IGF2BP1, KCNQ5, FAF2, SETD2, DDX17, RAB31,
KMT5A, RPRD1A, TMEM209, GK5, GSTP1, PHYKPL, RABEP2, RNF115, GPBP1, YLPM1, HNRNPR, SACK1H, IQGAP1, CSMD1, GOLGA4, FARS2, SLC25A12, SLMAP, FLT1, AP1G1, BRAF, LYRM7, PRKCA, ILRUN, PLCL1,
CENPP, NR2C1, ATP5MC2, RPL34, MFSD11, PPARD, SLC6A6, TRIM44, KHDC4, THRB, FOXK2, MEIS2, FAM171A1, DIP2A, RPL39, CCNF, RTF1, PSMD8, FBH1, UBTF, GOLGA3, ATP6V1E1, BRI3BP, USP42, TPI1,
ATL2, CHLSN, ECD, WDR45, NUMA1, FAM168B, GAB2, RPL14, EIF4E, DOT1L, ATP6V0A2, NDUFA10, RBM25, EVI5, UCHL5, SLC7A6, NFE2, EMSY, SLC35D4, NMU, RBM39, TPST2, CLNS1A, CYB561, GALNT15,
TXN2, XRCC2, HSPB1, MBOAT7, ABHD5, CEP83, SCFD1, PPIL2, TRIM27, DDOST, NARS2, SERBP1, TM9SF4, CRPPA, NPRL3, COPE, XRCC6, PSMB7, ZNF212, PHLPP1, LRPAP1, SPC24, CTNNBIP1, SIN3A, RPS19,
SLC27A5, MYO18A, COTL1, FBXO38, UQCRH, CMBL, GOSR1, PRMT3, INTS4, NUP133, ESRRB, CARS1, STT3B, UGDH, TMEM50A, NRF1, ZSWIM5, HNRNPU, RFWD3, CCNI, NMNAT1, XXYLT1, S100PBP, ATP2B1, AP3B1,
PPP1CC, CEP152, SLC25A33, PIN4, CFAP251, TMEM59, IPO7, DCAF1, SOAT2, TBP, CASS4, VIRMA, NUFIP2, ACSL4, EIF2S3, DUT, OST4, UBR2, RMND5B, DCUN1D1, PDSS1, SMURF1, ARHGEF3, TNPO2, KAT6A,
DTNBP1, PRAME, MACO1, TAF8, THEM4, INO80, CRTC1, SLC16A1, RAB27A, SFPQ, HOMER2, KIDINS220, MED12, WDR33, KMT5B, RBM14-RBM4, ATP2B4, GMDS, RNF4, SCD, RBBP4, TXNRD2, KHSRP, FANCA, PCSK7,
SZRD1, CDYL, APOBEC3C, SEH1L, GCC2, CFAP20DC, UBL4A, MAP3K5, SLF2, HMOX2, CDK12, SUGP1, POM121C, NETO2, DHX30, HECTD1, RAB3GAP1, SF3A3, AGPAT4, FBXL5, UPF3B, ESRRA, MCM6, SPOPL, NPM1,
DCAF10, PPP1R8, CUL2, ACSM3, RPS12, CD59, STIL, CRY1, MYO16, MINDY2, EARS2, B4GALT1, NR2F6, YWHAB, NOL4L, UBA52, HIP1, RNASE1, ERO1B, ABCB7, KDM3B, PPM1H, CYFIP1, SHLD2, COG7

Gene list: K562_Valproic acid sodium salt_10nM_24h
Valproic acid sodium salt 10nM perturbation in K562 cell line at 24h timepoint (Sci-Plex)
